EPZ-020411
Homo sapiens, Enrichr library LINCS L1000 Chem Pert Consensus Sigs

Set type: genes differentially expressed after treatment with a drug or compound
Resource: https://maayanlab.cloud/sigcom-lincs/#/Download

Up-regulated or higher (245):
ABCF1, ACAT2, ACLY, ADGRG6, ADGRL2, ADIPOQ, AGR2, AKR1C1, AKR1C2, AKR1C3, ALDH1A1, ALDH3A1, ANG, ANP32A, ANXA3, AOPEP, APEX1, ATP10A, ATP9A, AUTS2, BANK1, BICC1, BLMH, C1QTNF3, CARHSP1,
CARMIL1, CASK, CCL19, CCR5, CD36, CD63, CDC42, CDS1, CEACAM6, CELSR1, CENPE, CENPF, CETN2, CFD, CIDEC, CILP, CLEC10A, CNPY2, COBLL1, COG7, COL10A1, COL11A1, COMMD10, COMP, COXFA4L2,
CPA3, CPB1, CPD, CRIP1, CRISP3, CST1, CST3, CSTA, CTSB, CUX1, CXCL9, CYP4B1, DAZAP2, DEPTOR, DHRS3, DIAPH1, DLST, DMBT1, DNAJA3, DNAJC7, EGFL6, EPHX1, ERGIC3, EZR, F13A1,
FABP4, FAM171A1, FBLN1, FCER1G, FCN1, FGF13, FLNA, FOXA1, FUCA1, FXYD5, GABRE, GANAB, GASK1B, GATA6, GCNT1, GJA1, GNAS, GRK5, GSTA1, GZMK, HIC2, HIGD2A, HLA-DQA1, HMOX1, HNRNPA0,
HOXC6, HSPA4, ID1, IKZF1, IL1R1, IL6ST, IL7R, INSIG1, ITGAE, KAT6A, KIF20A, KRT18, KRT19, LEF1, LIMS1, LMNB1, LMO4, LOX, LPAR6, LRRC15, LRRC32, LSM5, LTB, LYZ, MAFB,
MAN2A1, MAP4K4, MAP7, MARCKS, MB, MEIS2, MEX3D, MGST3, MMP9, MORC4, MPHOSPH8, MRPS12, MUC5AC, MYD88, MYRF, NAGPA, NAT1, NDNF, NHERF1, NKX3-1, NLRP2, NMT2, NMU, NNMT, NPC2,
NQO1, NRGN, NRP1, NSDHL, NTS, NUBP1, NUDT9, NUPR1, NUSAP1, NXN, ODAM, ODC1, OLR1, ORMDL2, OSBPL10, OXA1L, PAFAH1B1, PARP1, PARP2, PAX5, PCSK6, PDGFC, PDIA6, PGD, PIP,
PITX1, PLAAT3, PLIN1, PMM2, PPM1H, PPP2R5A, PRB1, PRB3, PRB4, PRCP, PRKAG2, PRMT5, PRR4, PTK2, PXDN, RAB4A, RAB8A, RAD23B, RBMS1, RBP4, REEP1, RESF1, RGS13, RIN2, RNF130,
ROGDI, RPA2, S100A10, SCGB1A1, SDC2, SELENBP1, SERPINA1, SH3BP4, SHMT2, SLC44A4, SLC6A8, SNRPB, SNX5, SPON1, SPR, SRSF1, SSR2, STATH, STK10, SYCP2, TBC1D9, TBL1X, TCN1, TGFBI, THAP11,
THBD, THBS1, TMSB15A, TNFSF10, TNS3, TPD52L1, TPSAB1, TUBB, TXNDC9, UGT2B28, UNC13B, USP7, VCAN, VPREB3, WFDC2, YAP1, ZHX2, ZNF207, ZNF532, ZNF652

Down-regulated or lower (247):
PIEZO1, ME2, CLDN3, RNF128, SLC26A3, MYBPC1, TSPAN7, SGCE, CAMK2G, ZSWIM8, PPM1D, NAP1L2, COX15, SCN3A, ACADVL, SPRY1, PLAT, YES1, GPR137B, ELOVL2, AMPD3, TCTA, RAMP1, PMP2, CXCL6,
MZB1, IFIH1, NRCAM, EMC2, DENND2D, HLTF, ETV5, PADI2, RTN2, CLIC5, ISG15, OAS1, OGDHL, TARBP1, KLK6, GGH, PIPOX, TLN1, DLK1, MT1E, IFIT5, OSBPL9, IFI27, ARC, SCG3,
IGF2BP3, FABP1, MMP12, PRKAR1B, NT5E, KLK5, IFI44, DMPK, RNF13, SATB2, LRP4, NES, MCTP1, MATN2, TUBB2A, HIPK1, IFIT1, RALBP1, PBX3, OXTR, ASCL1, CIRBP, DDB2, SSH1, CXCL3,
EAF2, MT3, APOBEC3G, RGS5, RBM34, TPCN1, FJX1, DDX60, PALLD, TRIP6, GCH1, NEFM, PLA2G4C, IMPA1, RAB11FIP1, GADD45A, SMAD2, FAM107A, TP53I3, PIP5K1B, ZBTB16, PROM1, F2RL1, SYNM, GGA1,
CD58, MT1X, PLP1, COL4A3, ATP13A3, NAV2, MGLL, PEG3, ZIC1, LYPD1, FGF1, PPP2R5E, BAG2, WSB2, TNFRSF17, TGFA, LAMC2, AZIN1, KIF1A, GAP43, DTNA, FKBP11, MT1M, MELK, SMS,
FAM216A, PAQR6, RND3, CLIP3, MYB, TAOK3, RBBP8, PNMA8A, RMDN1, STXBP3, TSPAN8, CPM, AREG, TUBB2B, PRUNE2, SPATA20, SCG2, FCGBP, ITM2A, RCAN1, SLC6A1, SPRY4, ACTA2, PDGFA, RFK,
TNFAIP6, TMEM176B, PCSK1N, WEE1, CHI3L1, HOMER1, S100A7, NPEPL1, MICALL2, MT1G, TMEM38B, ABAT, TSNAX, CHST2, PKN1, NAMPT, SLC26A2, HTATIP2, SPINK2, GBE1, PXN, PTPRZ1, SGPP1, COL3A1, AGPAT5,
POSTN, TSPAN12, PNMA2, ATP1B2, RGS17, IGLL1, RCN1, MT1HL1, HAL, HOPX, EGR3, DIRAS3, CALCA, PTN, S100PBP, SLC25A32, UCHL1, ACSL4, SOX10, BHLHE41, DST, IER5, RRAGD, IFRD1, PTX3,
IFI6, PRKAR1A, CHST11, CHL1, SLC30A9, BEX1, MT1H, SCG5, SERPINA3, COMT, TMEM176A, TYRP1, GOLGA8H, ICA1, SLC35G2, RASSF4, FGL1, CSRP1, DNAJC12, IFIT3, IFI44L, MRPL2, RHOC, KRT23, USP6NL,
B4GALT6, ANGPT1, USP18, ASS1, GATM, FAS, CCL20, ITGA3, OSBPL3, KCNJ16, LIF, AGAP1, SNX10, FNBP1, CRABP1, ACSF2, SERPINA5, RAD21, TRAP1, GCLM, CHI3L2, AGRN
